MOV10L1
Homo sapiens, CM4AI KOLF21J CRISPRi Gene Perturbation Atlas, Harmonizome

Up-regulated genes (217):
ADAM29, ADAM8, ADORA3, AHSG, ALDH1A1, ALX3, ALX4, ANKRD61, AQP7, ARHGAP20, ARHGEF38, ARMCX5, ASAH2B, ATP13A4, ATP2B3, ATP6V0A1, AVPR1B, BAHD1, BDKRB2, BRINP2, BRINP3, BTK, C1orf141, C3AR1, C5AR2,
C5orf58, CABP4, CATIP, CATSPER4, CD300LF, CD3D, CD3E, CD79A, CD80, CEACAM20, CELA2A, CELF2, CFAP300, CFAP91, CIMAP1D, CLDN19, CLDN9, CLRN1, COLGALT2, CPT1B, CXCL13, CXorf65, CYP2C18, DCAF12L2, DMRT3,
DMRTC1B, DNASE1L3, ELF4, EMCN, EMD, EMP1, ENPP6, EOMES, EPGN, FCER1G, FMO1, FSCN3, GGT5, GHRH, GJB4, GJD2, GNAT3, GOLGA8N, GPR12, GPR34, GSTM5, GSTT2, H2AC21, H2BC1, H2BK1,
H3-5, H4C12, HBA1, HGF, HLA-DQA2, HLF, HRH4, IGIP, IGSF10, IHO1, IL11RA, IL23R, IMPG1, ISM2, ITK, KAT2B, KCNA5, KCNE4, KCNH1, KCNK15, KIF2C, KISS1, KLF2, KRTAP13-4, LBX2,
LDHD, LDLRAD1, LGALS2, LHX5, LPAR5, LRRIQ4, LYNX1, LYPD5, MAGEB17, MAGED4, MAGEL2, MAJIN, MAN1C1, MAP6, MED9, MEOX1, MMP10, MOGS, MYL4, NALF2, NANOS3, NECTIN4, NEU4, NME8, NPIPA6,
NPIPA8, NPIPB6, NR4A2, NRN1, NRSN1, NXPH3, NYX, OAZ3, ODF1, OR11G2, OR13A1, OR2A14, OR2A25, OR5H2, OTP, PCDHA9, PCDHB11, PCDHGB4, PDE1B, PDGFRA, PECAM1, PEX5L, PLA1A, PLA2G2A, PLXND1,
PNLIPRP3, POU2AF3, PPEF2, PPP1CA, PRICKLE4, PRR23A, PRSS36, PRSS50, PSG4, PSORS1C2, PTGDR2, PVRIG, R3HDML, RAB40A, RAB44, RBM28, REEP6, REN, RIBC2, RIIAD1, RUNDC3B, SAMD15, SCEL, SERPINB4, SERPINE1,
SERTM1, SGMS2, SIM1, SIRPB1, SKIC8, SLC17A3, SLC17A6, SLC22A13, SLC25A5, SLC6A13, SLC71A1, SMIM45, SNX10, SOX18, SPHK1, SPMIP10, SPMIP7, SPP1, STMN4, SYCP1, TDRD9, TEX48, TFDP1, TLR1, TM4SF19,
TMEM109, TMEM233, TMEM41B, TMPRSS15, TRAM1L1, TREH, TRPC5, TTLL9, TUBB1, TWIST1, UROC1, VMO1, VPS13C, VWC2L, VWF, ZAR1, ZNF774
